Organism: Homo sapiens
Source: Enrichr library LINCS L1000 Chem Pert
Set type: genes differentially expressed after treatment with a drug or compound
Resource: https://clue.io/

Up-regulated or higher (49):
ACYP2, ADAMTS2, ADRA1A, AHCYL2, ANK2, AP1S1, AP3D1, ARHGAP35, ARID3B, ARID4B, ATAD2, BABAM2, BCLAF1, BICD2, BMP3, CACYBP, CD27, CD53, CD55, CD68, CEP104, CSGALNACT2, DDX19A, DDX27, DDX31,
DYNC1LI2, EIF3M, FASTKD1, FBXO11, FSTL3, GGCX, GRM4, H2BC4, IDH2, ING1, KAZALD1, KCNK5, KNG1, LMF2, MOCS2, NR2E3, NRF1, PREPL, PVR, RTN3, TADA3, TG, TSR3, VCAM1

Down-regulated or lower (47):
AARS1, ABCA5, ABCA6, AOX1, APOC1, ASMTL, BEX4, CASKIN2, CCDC33, CCDC40, CCDC85B, CCL5, CCNB2, CD58, CDK1, CEP68, CLU, DCP1A, DCPS, DDR1, DEFB1, EDEM1, ENSA, FAT1, FRZB,
GM2A, GNAT1, HLA-DRA, HS3ST3A1, HTR5A, ID2, ISG20, KLHL9, MAP3K4, MIA2, MICALL1, MYCBP2, NOSIP, OXA1L, PRDX6, PRKACA, SLC25A46, TAF6, TOR1A, TP53BP1, UBR7, WASHC3

Set: CPC017 A549 24H-s(+)-terguride-10.0
